Organism: Homo sapiens
Source: ChEA3 benchmark signatures
Content: genes that go up after a single transcription factor is knocked out, knocked down or overexpressed (GEO study)

Genes (188):
PNN RPL37 GAPDH RPS23 GTF2IP1 RAD54L ARPC3 SRP19 B2M BANF1 RPLP1 NAA15 PELI2 MCM6 PSMA3 ARGLU1 APEX1 PMAIP1 GNAS FTH1 NETO2 HMGB1 CMPK1 PSMA6 H3P6
CALM2 NIPSNAP2 GALNT7 HSP90AA1 RPS3A CDK1 MORF4L2 EIF5A RPLP0 HSPD1 UBC RRP1B PRPF40A RPS27 DDX50 PCLAF RPL32 PAPSS1 RPS13 HSPH1 SLC25A6 HNRNPK HNRNPA1P10 PBK PMS1
RPL19 HSP90AB1 RPS8 BUB1B ARID5B EIF4A1 UBE2E1 ADA STIP1 PRIM1 CRLF3 USP7 YBX1 HSPA8 CCT2 BAZ1A RPL30 CERS6 RABGGTB RPS28 ANKRD36B ACYP1 RSRC2 ATP6V1G1 NSMCE4A
NDUFV2 RTN4 RPL37A PDE6D HIF1A NCAPD3 TUBG1 CHORDC1 TCEA1 RPS15A FARSA RPS18 RASGRP1 RRM2 RPL26 PTGES3 ME2 RPL6 CCT5 PXMP2 GNB1 RPL9 NPM1 KHDC4 PABPC1
RPS11 ENOPH1 ANP32A MRPL3 EIF5 CAPRIN1 KDM1A USP1 ZNF706 PPA1 OPHN1 SUMO2 TFDP1 RPL34 TAF1D C1QBP RPL23 RCN2 FXYD2 GLUL RPL18AP3 FNBP4 CKS2 EIF4A2 PSMA1
RPL11 PAICS TOP2A ODC1 DPM1 RPS16 COX5A RPS4X CHD1 EEF1A1 RLIM ATAD2 MATR3 ENO1 NUCLEOLIN RPS27A RPL28 MRPL16 KTN1 FANCG RPL39 ACTR2 HSPE1 SSR4 CNBP
IFI16 RBBP8 PTMAP5 MTHFD1 RPS5 RPS17 RPS27L SCAF11 EEF2 SLC20A1 OBI1 PSMB4 UBE2E3 DNAAF5 RPL21 IVNS1ABP SF3B1 ABCE1 HINT1 NMI RPS20 PTMA RPL12 ATP1B3 PABPC3
FTH1P5 MIR1244-3 RPL23A RPLP0P6 PPP4C GTF3C3 RPL17 RPS25 SRP9 RAD51AP1 CDK5RAP3 RBPJ CDK6

Experiment: SP3 KD HUMAN GSE7102 CREEDSID GENE 1548 UP
